Organism: Mus musculus
Source: Enrichr library RummaGEO DrugPerturbations 2025
Set type: genes differentially expressed after treatment with a drug or compound
Resource: https://rummageo.com/

Up-regulated or higher (34):
Arhgap42, Atp6v1b1, Dysf, Eeig2, Emilin2, Eva1c, Fbxo7, Fmo2, Gins1, Glyatl3, Gpr137c, Il12b, Krt12, Lbhd2, Lect2, Lmtk2, LOC728392, Lss, Mctp2, Mettl27, Mvd, Nectin4, Plxna4, Pnma5, Ppm1j,
Rab3il1, Rps6ka5, Sgsh, Slc22a23, Slc60a1, St6gal2, Sun2, Tmem245, Zfp316

Down-regulated or lower (47):
Ahi1, Asap1, Asap2, Bdnf, Calr, Caprin1, Cx3cl1, Dclk1, Dmtf1, Dmtn, Ergic1, Fcho1, Fmnl1, Galnt11, Gmeb1, Gmeb2, Grk2, Homer1, Hspa5, Hsph1, Ipo9, Mapk11, Mast3, Mlh3, Ncoa5,
Ndfip2, Npas2, Sf1, Nup58, Otub2, Pdia3, Pdss1, Pip5k1c, Ptk2, Ptma, R3hdm2, Rhot2, Scg2, Aig1, Sh2d5, Sik3, Smg7, Syt13, Tgm2, Tmem151b, Trim9, Usp16

Gene set: GSE93918 1 V 0 CLOZAPINE MOUSE
Study: GSE93918
